# Carbimazole-400 mg/kg in Water-Rat-Liver-5d

Organism: Rattus norvegicus
Source: Enrichr library DrugMatrix
Set type: genes differentially expressed in rat or human cells and tissues after a compound
Resource: https://ntp.niehs.nih.gov/drugmatrix/

Up-regulated or higher (297):
Aadac, Aadat, Abat, Abcb6, Abcc3, Acaa1b, Acadm, Acat1, Acox1, Acox2, Acsl4, Acsm2, Acy1, Adh1c, Adh7, Adi1, Adora3, Afg3l2, Agpat2, Ahcy, Aifm1, Ak3, Akr1c14, Akr1d1, Akr7a3,
Aldh6a1, Aox1, Apoa2, As3mt, Asgr2, Atg12, Atp1b1, Atp5f1a, Atp5f1c, Atp5mc1, Atp5mc2, Azgp1, Bcap31, Bpnt1, Btf3, C17h6orf62-ps1, C1qbp, C2, C4bpa, Calm3, Canx, Cavin3, Cbs, Cd14, Cdh1,
Cept1, Ces1e, CES5, Cfi, Chchd3, Chd1l, Chmp5, Churc1, Cldn3, Clk4, Clpx, Cltc, Clu, Cmbl, Cmpk1, Cnn3, Coa5, Cops2, Cops4, Cops9, Cp, Cpt1a, Cpt2, Cth, Ctsl,
Cyb5a, Cyp1a2, Cyp2c6, Cyp3a18, Cyp51, Cyp7a1, Dapk1, Ddit4l, Decr1, Degs1, Dhtkd1, Uox, Dpyd, Dstn, Ece1, Ehhadh, Eif3h, Eif4a1, Eif5, Emc3, Enc1, Enpp3, Ephx1, Ephx2, Esd,
Fbxo9, Fem1b, Fh, Fkbp11, Fmo3, Fmo5, Ftcd, Fth1, G3bp2, Gck, Gclc, Gclm, Gdf15, Glod5, Gls2, Glyatl2, Gnai3, Gpat4, Gsr, Gsta2, Gstm1, Gsta3, Gstp1, Gstt3, Hadhb, Herpud1,
Hibadh, Higd2a, Hmga2, Hmgcr, Hprt1, Hrg, Hsd17b12, Hsd17b6, Hspa8, Iars1, Ifrd1, Il6r, Insig2, Ipo7, Irak1, Isyna1, Itih4, Ivns1abp, Kcna2, Klf15, Klkb1, Kmo, Lamtor2, Lgals8, LOC679725,
Lrpprc, Lyplal1, Maob, Marchf6, Mat1a, Mcrip2, Mgst1, Mif, Mogs, Mrfap1, Mrpl16, Mst1, Mtss1, Nipsnap1, Nlgn2, Nme1, Nnt, Npm1, Nptxr, Nqo1, Nrbp2, Nudt4, Nudt7, Nupr1, Orm1,
Os9, Osgin1, P4hb, Pabir1, Pah, Parp16, Pbld1, Pcbp1, Pcca, Pecr, Pgrmc1, Pitrm1, Plpbp, Pmpca, Pnpla2, Pold4, Polg2, Pon2, Ppcs, Ppm1b, Ppp1cb, Ppp4r3a, Prdx1, Prelid1, Prkar2a,
Prodh1, Prps1, Psat1, Psmd2, Psme2, Ptcd3, Ptgr1, Rab29, Rab5if, Rack1, Rasl10b, Rbis, Rbm39, Reep6, Retreg1, RGD1561181, RGD1564906, Rnf130, Rnf139, Rpl10, Rpl10a, Rpl12, Rpl21, Rpl23, Rpl29,
Rpl32, Rpl39, Rps10, Rps11, Rps15, Rps17, Rps19, Rps20, Rps3a, Rps5, Rps6, Rps8, Rpsa, Rsl1d1, Scp2, Sctr, Sdcbp, Sdf2l1, Sds, Sec23b, Selenbp1, Selenop, Sephs2, Serp1, Serpina10,
Serpina11, Slc27a2, Slc37a4, Slc38a3, Slc40a1, Slco2b1, Sorbs1, Spcs3, Sqor, Srsf11, Srsf5, Srxn1, Stard7, Stbd1, Sts, Sult1a1, Tbce, Tcp1, Tfrc, Tgoln2, Timm10b, Timm8a1, Tmed2, Tmed9, Tmem134,
Tmem150a, Tmem176a, Tmem205, Tmem41a, Tmt1a, Tsku, Txn1, Ubl3, Ugdh, Ugp2, UGT1A6, Ugt2b15, Ugt2b7, Uqcrc2, Vdac2, Vdac3, Vegfa, Vmp1, Vtn, Zc3h15-ps3, Zfp354a

Down-regulated or lower (303):
Abcc6, Abhd2, Acaa2, Acadl, Acly, Acsl1, Adipor2, Adtrp, Agt, Agxt2, Akap4, Alad, Alas2, Aldh3a2, Amacr, Amfr, Ang, Apcs, Apoa1, Apoa5, Apoc1, Arap1, Arf5, Arhgef19, Asgr1,
Aspg, Atp5mc3, Atp5pb, Atp5po, Atp6v0b, Avpr1a, Baat, Babam2, Bckdhb, Bkgd, Bsg, C13h1orf115, C18h18orf32, C1qa, C1qb, C9, Ca3, Calm2, Camk1, Carhsp1, Ccdc126, Ccl6, Cd74, Cdc42, Cdc50a,
Cdo1, Cela1, Ces1c, Cib1, Cideb, Cisd1, Clec4f, Col4a1, Comt, Cope, Cops6, Cox5a, Crym, Csad, Csrp1, Ctdsp1, Cul3, Cxcl12, Cxxc5, Cycs, Cyp2a2, Cyp2c11, Cyp2c22, Cyp2e1, Cyp4f6,
Dcxr, Ddc, Dio1, Dis3l, Dnajc15, Dnpep, Dpys, Dynll2, Eef1b2, Egfr, Eif4g2, Eln, Erp29, Ethe1, Fabp1, Fabp7, Fads1, Fads2, Fam98a, Fasn, Fcgrt, Fcna, Fetub, Fgb, Flna,
Fmo1, Fos, G0s2, G6pc1, Gadd45gip1, Gamt, Gbe1, Gc, Gckr, Gda, Gjb1, Gk, Glul, Gnmt, Grhpr, Haao, Hadh, Hao2, Hexa, Hp, Hsd17b2, HSD3B, Hspa5, Hspe1, Id3,
Idi1, Inmt, Isca2, Itih3, Khk, Kmt2b, Kynu, Lamp2, Lcat, Ldha, Ldhal1, Lhpp, Lias, Lipc, LOC100125365, LOC685548, Lrp1, Lrp6, Lrpap1, Map2k5, Mbl1, Mdh2, Mgat4b, Mgmt, Mpc1,
Mpnd, Mpp1, Mpst, Mrpl28, Mrps16, Mrps23, Mrps24, Mrps7, Msmo1, Msrb1, Mtarc1, Mtarc2, Mtch2, Mterf4, Naxd, Ndufa5, Ndufb11, Ndufb8, Ndufs7, Nedd8, Nfe2l2, Nipsnap3a, Nit1, Nme2, Nme3,
Npc2, Nr1h3, Nr1h4, Nrep, Nsdhl, Oaf, Pck1, Pdia5, Pemt, Pet100, Pfdn1, Pfdn5, Pgk1, Phb2, Pitpnb, Pkig, Pklr, Plaat3, Plbd2, Plg, Plk2, Plrg1, Pmvk, Pnrc1, Pc,
Polr2i, Pon1, Popdc2, Ppa1, Ppdpf, Ppp1r3c, Prdx2, Prdx4, Prkd3, Prodh2, Prph, Psma1, Psma4, Psma6, Psmb10, Psmb3, Psmb7, Psmc1, Psmc2, Psmg1, Pts, Pttg1ip, Rab38, Rarres2, Rbp1,
Rcbtb2, Rdh11, Rdh7, Retsat, RGD1565157, RGD1565889, Rhot1, Rnase4, Rnasek, Rnls, Rpl6, S100a16, Sars1, Sc5d, Sdhb, Selenoh, Serf2, Serpina3c, Serpina3m, Sert1, Slc19a2, Slc22a7, Slc25a25, Slc25a30, Slc34a2,
Slc66a2, Smad5, Smim14, Snrnp25, Sod1, Sparc, Spp2, Srd5a1, St3gal6, Stac3, Stmp1, Sub1, SULT1C1, Sult1e1, Sult2a1, Sumo3, Swi5, Tagln2, Tbca, Tfam, Tmbim6, Tmem135, Tmem50a, Tmem53, Tmem97,
Tnfrsf9, Tpt1, Tram1, Trappc1, Trir, Tsc22d1, Tst, Tuba1b, Tubb4b, Txndc15, Tyrobp, Ubl4a, Upb1, Uqcc2, Uqcrh, Urah, Usp3, Uxt, Vkorc1, Vps29, Vps51, Wbp2, Wfdc2, Xpo7, Yipf1,
Zfand6, Zfp36l1, Znrf1
